Organism: Homo sapiens
Source: Harmonizome dataset Carcinogenome Chemical Perturbation Carcinogenicity Signatures
Set type: small molecule perturbation
Association: gene-small molecule perturbation associations by differential expression of gene following small molecule perturbation
Measurement: gene expression by L1000 assay

Increased expression (26):
DYNLT3, CHMP6, NUDT9, ZNF589, SNAP25, LSR, DCUN1D4, CYCS, INPP4B, LCN2, DYRK3, GATA2, RRS1, CCNF, CBR3, JADE2, CEBPZ, MAP7, PSMB8, GPATCH8, MAPKAPK5, NPR2, TIAM1, CDK19, IKBKE,
SYNE2

Decreased expression (16):
CCNB2, IARS2, PCNA, EGF, CDC20, TLR4, SLC35F2, PRPF4, SNX11, DERA, GNAS, ERBB2, OXA1L, NR2F6, RFC2, USP6NL

Gene set: CRCGN009_HEPG2_24H:E17
clotrimazole 1.29 um perturbation at 24 h in HEPG2 (Carcinogenome)
